CPC006 NOMO1 6H-geldanamycin-10.0
Homo sapiens, Enrichr library LINCS L1000 Chem Pert

Set type: genes differentially expressed after treatment with a drug or compound
Resource: https://clue.io/

Up-regulated or higher (100):
AAK1, ABCF2, ABR, ADARB1, AKAP13, APOOL, ARHGAP12, ARHGDIA, BAG3, BRD3OS, BSPRY, C5, CCDC86, CDC14A, CDC14B, CDH3, CEBPB, CEP68, CEP76, CHD4, CHST5, CLU, CNOT7, CNTN1, COL4A3,
COPS8, CPD, CSGALNACT2, CTDP1, CTNNAL1, CUL9, CYP2W1, DECR2, DICER1, DIO3, ENPP1, ENSA, ETS1, GABPB1, GMFB, HAX1, HBB, HSP90B1, HSPH1, IARS1, IFT122, IGHM, IGHMBP2, IL22RA1, INF2,
ING1, INTS9, ITGA2, JMJD7, JUN, KCNK5, KDM4A, KRT19P2, LIMCH1, MAP4K5, MARS1, MEAK7, MEIS3P1, MELK, MIA2, MVB12B, NAV2, NCR3, NPHP4, NR2E3, NREP, OGFRL1, OR10J1, PDE4DIP, PHGDH,
PKLR, PKP3, PPFIBP2, PPIA, PPP1R14B, PSRC1, PTK2B, PVR, RAB14, RELB, RITA1, RPA2, SLCO5A1, STIMATE, SYNRG, TAFAZZIN, TAPBPL, TBC1D1, TBX10, TM6SF1, TXNRD1, VEGFA, XK, YRDC, ZNF586

Down-regulated or lower (62):
DNAJC9, LPAR2, ZNHIT2, ZNF783, CD7, KIF5C, ABLIM1, ZZEF1, ANKRD2, B4GALT1, ARPP19, AP3S2, RARB, ST3GAL6, ZNF787, DDX27, SESN1, NPBWR2, ZSCAN12, RAB27A, SMNDC1, IFNA2, ATP9A, ZNHIT6, ESRRA,
PNLIPRP2, CREBBP, PSMB10, ZNF79, GRM5, CD24, BBS4, TNIP1, ELAC2, EPRS1, CD44, GATA3, ENOX2, NR2F6, CHRNG, ERG28, ZSCAN16, ZMIZ1, DNAJC16, DHRS2, ZYX, ARL6IP4, FOXG1, FRS2, ARF1,
DR1, PMPCA, ASMTL-AS1, ASPH, ITGB3, IKBKE, FGA, CIB2, ZNHIT3, UTP25, CD68, CERS4
